Set: AE-41-GB05_10uM
Species: Homo sapiens
Database: Harmonizome dataset NIBR DRUG-seq U2OS MoA Box Gene Expression Profiles
Description: Dose=10uM, Ave5638, Known Tryptase inhibitor targeting TPSB2 (Novartis, 9801235)
Link: https://pubchem.ncbi.nlm.nih.gov/compound/9801235
Set type: drug perturbation
Association: gene-drug perturbation associations by differential expression of gene following drug perturbation
Measurement: gene expression by RNA-seq

Increased expression (5):
- SNRPD2 (small nuclear ribonucleoprotein D2 polypeptide)
- RPS18 (ribosomal protein S18)
- TRMT112 (tRNA methyltransferase activator subunit 11-2)
- FTL (ferritin light chain)
- C19orf33 (chromosome 19 open reading frame 33)

Decreased expression (7):
STAT3, CUL4A, ZNF395, NCOA3, RNF41, PNPLA2, NEDD4L
